Gene list: Established Environment Carcinogenesis Set1 GSE132326 1
Species: Mus musculus
Database: Enrichr library RNAseq Automatic GEO Signatures Mouse
Study: GSE132326
Set type: genes differentially expressed between conditions of a GEO RNA-seq study

Up-regulated or higher (250):
2200002D01Rik, Acox2, Acsbg1, Adam28, Adgrg2, Adgrl2, Agr2, Ahnak2, Aldh1a3, Ano7, Anxa1, Anxa10, Aqp5, Areg, Arl14, Arl4c, Asz1, Atp10b, Atp2a3, Atp7b, Atp8a1, Avil, Bace2, Bco2, Bmp1,
Ca13, Cacna1h, Capn6, Cavin3, Ccn2, Cd38, Cd44, Cdc14a, Cdh17, Cdh6, Cdkn1c, Cdkn2b, Cemip2, Cerk, Cfi, Cftr, Chgb, Cidea, Cldn18, Cldn2, Col18a1, Col27a1, Coro2a, Cotl1, Ctse,
Cttn, Cx3cl1, Dclk1, Degs2, Cit, Dlg4, Dock11, Dst, Duox2, Duoxa2, Dusp4, Ecm1, Ect2, Eeig2, Ehbp1l1, Elf4, Emp1, Emp3, Epb41l2, Epcam, Epha2, Ephb2, Ephb3, Ern2, Ets1,
Etv4, Etv5, Evpl, Eya2, Ezr, F2r, F5, Fer1l4, Fermt1, Fgd3, Fhdc1, Fhl2, Flna, Flrt3, Fmnl2, Fn1, Foxq1, Fstl4, Gabbr1, Gata5, Gcnt2, Gcnt3, Gkn3, Glipr1, Gm10259,
Gm13237, Golm1, Gpa33, Gpc2, Gprc5a, Gsdmd, Gsta4, Hdac7, Hr, Hs3st1, Igsf9, Il18r1, Il1a, Il34, Il4ra, Inf2, Inhba, Irx3, Itga2, Itga3, Itgb3, Itpripl2, Kcne3, Kctd11, Kif23,
Kirrel1, Krt7, Lama3, Lamc2, Lepr, Lif, Lmcd1, Ly6a, Lypd8l, Mab21l4, Mal, Map3k14, Mapk11, Lpcat4, Mcpt1, Mcpt2, Mdga1, Megf6, Mgat3, Mgat5, Mmp14, Mmp7, Moxd1, Msn, Mst1r,
Mtmr11, Muc3a, Muc4, Muc6, Myo1a, Ncs1, Neurl1a, Nin, Nkain1, Npnt, Nptx1, Olfm4, Onecut2, Onecut3, Otop3, Paqr8, Parp8, Pdlim4, Pdlim7, Pear1, Phlda1, Phldb2, Pak1, Pla2g4a, Plat,
Plaur, Plce1, Plekha6, Pmepa1, Psrc1, Ptgs2, Ptpre, Ptprn, Ptprs, Ptprt, Pxdn, Rbp1, Rdh10, Rem2, Rgs12, Rgs17, Rin2, Robo1, RP23-281F13.1, RP24-560O24.2, Runx1, Rusc2, Samd4, Samd5, Sdc1,
Sdc3, Sdcbp2, Serpinb5, Sertad4, Sgpp2, Sh2d5, Sh2d7, Sh3kbp1, Sh3pxd2b, Shisa6, Slc26a9, Slc45a3, Slc4a11, Slc4a8, Slc9a2, Slc9a4, Sox11, Specc1, Spire2, Spred3, Sprr1a, Sprr2a2, Sprr2a3, Spsb1, Sptssb,
Srgap1, Stx11, Sulf2, Syt8, Me1, Tgfb1, Thbs1, Tmem132a, Tmem45a, Tmem45b, Tnc, Tnfrsf23, Tnip3, Tns4, Tpm4, Trf, Trpm5, Tspan8, Ugt1a6a, Vcl, Vdr, Vil1, Vsig1, Wnt7b, Zfp618

Down-regulated or lower (250):
1810018F18Rik, 4833439L19Rik, A1cf, Aass, Acadsb, Adk, Adm2, Ak3, Akap19, Aldh1a7, Aldh6a1, Aldh7a1, Amy1, Amy2-ps1, Amy2b, Ang, Ap3s1, Aqp12, Arfgap3, Arhgdig, Arl3, Asns, Asnsd1, Atp13a2, Atp2c2,
B4galnt1, BC004004, Bcat2, Bckdhb, Bckdk, Bet1, Bhlha15, Bmp3, Brsk2, C1rl, Cabp2, Camk1d, Cpb1, Cbs, Cdhr2, Cela1, Cela2a, Cela3b, Ces1e, Chac1, Chpt1, Cldn10, Cldn8, Clps, Clpx,
Copz2, Coq8a, Cpa1, Cpa2, Creg1, Crls1, Cth, Ctrl, Cuzd1, Cyfip2, Cyp39a1, Dagla, Dcaf11, Derl3, Dhx34, Dnajb11, Dnajc19, Dnajc3, Dusp26, Edem1, Edem2, Eef1akmt3, Egf, Ehhadh, Entrep1,
Ero1b, Erp27, Fam174b, Fgl2, Ficd, Fkbp11, Fkbp2, Fuca2, Fxyd1, Gal, Gamt, Gcat, Gcdh, Ggh, Gjb2, Gm10109, Gorasp2, Gp2, Gpt2, Grhpr, Grip2, Gstm1, Gstm2, Gstp1, Gucd1,
Hagh, Hamp2, Herpud1, Hgfac, Hibadh, Hibch, Hid1, Hsbp1l1, Hsd17b13, Dap, Irak1, Isca1, Iscu, Itih2, Klb, Klk1, Klk1b3, Klk1b4, Klk1b5, Lcmt1, Magt1, Manf, Mat1a, Mccc2, Mcfd2,
Mknk1, Mpv17l, Msrb1, Mt1, Mt2, Mthfd2, Mtres1, Nabp2, Naxd, Nipsnap2, Nnt, Nomo1, Nucb2, Os9, P2rx1, P2ry14, P4hb, Pah, Paip2b, Pbld2, Pcbd1, Pcca, Pck2, Pde2a, Pdia2,
Pgap6, Ggt1, Phgdh, Pla2g1b, Plekhb1, Plpp5, Pnlip, Pomgnt2, Prdx4, Prelid2, Prom2, Try4, Prss3b, Prss8, Psat1, Psen2, Pycr1, Qdpr, Qsox2, Rab26, Rab3a, Rab3d, Rab4a, Rap1gap, Reep5,
Retreg1, Rexo2, Rfng, Rnase1, Rnf187, Rnf5, RP24-267I21.3, Sardh, Tdh, Sec11c, Selenos, Serp1, Sgk1, Sgpp1, Slc16a5, Slc1a3, Slc25a39, Slc30a2, Slc33a1, Slc35h1, Slc38a5, Slc39a11, Slc39a5, Slc3a2, Slc41a1,
Slc46a3, Slc6a9, Slc7a5, Slc7a8, Smim14, Snrpn, Sostdc1, Spcs2, Spink1, Sptssa, Srm, Srp9, Srpra, Ssr4, Sstr2, St6galnac4, Stard7, Susd2, Svip, Sycn, Syt3, Tbccd1, Tcea3, Tceal9, Tead2,
Tent5c, Tle5, Tle6, Tmed11, Tmed3, Tmed6, Tmem184a, Tmem214, Tmem248, Tmem38b, Tmem97, Tom1, Trabd, Tram1, Tsga10ip, Ttc7b, Ttyh1, Txndc11, Uba5, Ufm1, Usp2, Vkorc1, Vtn, Xtbd1, Zfp706
